etanercept DB00005 human GSE47751 sample 2591
Homo sapiens, Enrichr library Drug Perturbations from GEO

Study: GSE47751
Set type: genes differentially expressed after treatment with a drug or compound
Resource: http://www.ncbi.nlm.nih.gov/geo/

Up-regulated or higher (360):
HS3ST2, LETMD1, SRD5A1, LCE1E, VTCN1, TLCD1, BPY2, THRSP, TCEAL7, TMT1B, AZGP1, SLC27A2, H3C10, SYNE4, IFNB1, KRTAP1-5, FLJ41757, ACADM, KRTAP2-1, ZDHHC16, RASA4CP, LRFN5, CARD18, ACKR4, OGN,
GIMAP2, ZNF177, GLDC, SELENOP, NIPSNAP3B, RTN1, DNER, IL18, ZNF285, BCHE, NCAPD2, CYS1, LHX2, MAOA, TMPRSS11E, KRTAP3-2, GSTM1, PPP1R1B, MMP9, LOC100507564, ZBED8, SUCNR1, CCL13, HSPA2, FABP7,
ARSF, PSAPL1, PRSS1, LYZ, PMM1, RNASE4, TDRD12, SOSTDC1, KRTAP4-5, SULT1E1, SGK2, ACSF2, PM20D1, SIPA1, ELL3, KRTAP9-3, DACH1, PNLDC1, AGR2, PAIP2B, PROM1, EPCAM, TSPAN8, KRTAP4-6, KRTAP3-1,
MOGAT1, SLC44A3, KRT77, TMSB15A, FADS1, TLCD4, H2BC5, PSG7, ZBTB16, PIR, LDHD, HBA1, MUC15, C11orf52, TP53TG3B, LOC100506357, TBX15, KRT34, GLRX, KRTAP11-1, ALDH6A1, KRTAP19-1, IGDCC4, MMP7, LOC100506100,
PNLIPRP3, PYGM, EGR2, CSPG4P5, TF, MYBPC1, SOST, CYP4F2, SERPINA3, ADH7, NEIL3, KRTAP4-4, OLFM4, KRTAP4-3, AUH, OSR2, P2RY12, LRG1, LOC643733, SAMD13, FAXDC2, DLGAP5, TMEM213, KRT9, FLI1,
FIRRM, KRTAP2-2, KRTAP8-1, KIF4A, TPX2, EPHX2, OLAH, UST, NR1H3, TMEM116, KRTAP1-1, ROGDI, NR3C2, OMA1, ACSBG1, ADIPOQ, NDC80, PTPN20, FMO1, F8, HOGA1, IGSF10, FMO2, BEAN1, UGT2A2,
HTR2B, C14orf132, KRTAP3-3, H2BC9, TNMD, ATG4C, SERPINF2, CRISPLD1, HPGD, GSTM4, BEX4, ZSCAN31, GRB14, CYP4F3, NCF1, CEP55, ATP6V0A4, KRT27, VAT1, TNN, MSMB, SGO2, TTK, ACSM3, PLA2G7,
AR, H2BC12, KRTAP4-7, LOC100506098, RAB26, TMEM140, ANG, KCND1, KRTAP4-12, CYP4F8, KRTAP9-9, KRTAP4-2, SERPINA5, RFLNA, RERGL, KIF20A, TIFAB, KRTAP1-3, KRTAP2-4, CETP, SLC27A6, LOC100510224, TXNDC16, ZNF630, H2BC4,
SCGB1D2, CRMP1, CST6, TAAR5, GLT8D2, ZNF883, KIF18A, KRTAP4-1, KLRG2, CNTN3, KIF14, SERHL2, CLDN8, LRRC17, RBP5, GPC4, RARRES1, HAO2, TMEM42, ECRG4, RNF128, H2AC6, CBLN2, RBM4B, HMMR,
KLHDC8B, SERHL, PRIMA1, KRTAP7-1, CPZ, SLC23A1, KRT33B, IL33, PRDM12, GSTM2, RACGAP1, ENPP5, SMAD5-AS1, HBB, SH3BGR, ANGPTL1, HIBCH, SLAMF8, ERP27, RUNDC3B, MPZ, WFDC3, ZSCAN26, ALOX15B, FGFBP2,
SOAT1, APOC1, C5orf46, LXN, SHISA2, SNORD123, SPRR4, PLPP4, AWAT1, PDZK1, OMD, ADRB2, KRTAP9-4, SACK1D, KLHL13, TMPO-AS1, ARMCX2, H2AC8, PIK3C2G, FXYD6, AGPAT1, AGTR1, SCGB2A2, SATB1, CYP39A1,
LOC440330, AQP5, KRT79, GSTM5, DEPDC1, KRTAP2-3, TIMP4, LOC100506870, LOC100506834, CREBL2, ACSL1, ELOVL3, EYA2, CRISP3, GPR34, CD38, LGR5, RASA4B, CYTL1, LOC100507376, LOC100506882, CYP4B1, COCH, SLC22A15, NPY1R,
TRIL, CCDC146, NYNRIN, PAFAH2, MNS1, ALDH1A1, ADD3, CIDEA, ACSS3, KRTAP4-9, GABRP, TIPE1, CTSH, FMO4, SLC46A2, HILPDA, TBCK, CLEC10A, LOC100507642, BTN3A3, FADS2, KRTAP9-8, HSD11B1, ENHO, ABHD8,
KRTAP4-8, CRAT, FBP1, CCK, TNNC1, GAL, CRIPTO3, LOC100507557, EN1, TTYH1, LOC100509764, HSD17B2, SIGLEC17P, BPIFA4P, WIF1, SAA2, ADGRL3, CA6, LUM, ANLN, FAR2, FNBP1L, TEC, CTSV, IGFL2,
PECR, PCDHB5, DCD, KRT33A, SERPINI1, PIP, NEURL1B, GEM, ZNF204P, KRTAP19-3

Down-regulated or lower (240):
KRT17P5, KRT16, OSMR, UTP20, DUSP7, LOC100507424, PLXNA4, IVL, CTPS1, RPGR, ID1, MYO10, BDKRB2, HORMAD1, SPEF1, GSTT2, SCG2, CENATAC, FOSL1, NR4A2, FOS, P2RY2, GLIS3, DUSP6, IRX4,
SCUBE1, LINC01002, SRM, BRCC3, CH25H, KRT24, HNRNPDL, SLC7A5, MMP1, LOC100190986, IGHG4, DCUN1D3, SOX15, VEGFA, IL6, VCAN, SERPINB1, INAVA, IGFL1, CXCL8, LTF, EPHA2, PUS7, FZD9, KRT2,
STEAP4, SLC16A9, SNORD104, TOMM40, GFPT2, GLT1D1, PRR7, MZB1, EGR1, GREM1, ZNRD2, PNPT1, SLC9A8, KIAA1661, NME1, ALKAL2, PRTN3, DKC1, MYH3, TFPI2, KRT6B, CD177, NKD2, TCF15, LRRC32,
POM121, SNHG9, SLC47A2, MIX23, ATAD5, FGFBP1, DIRAS3, TNFAIP6, GAGE8, MIR214, CYP27C1, DCBLD1, RPS4Y1, KRT17, SLC16A7, HAS2, LOC731852, CMSS1, HAS1, COL15A1, PLA2G2A, NNMT, SHISAL1, LYVE1, IFRD2,
KIF21A, CYAT1, NOP2, TUBGCP5, LINC01215, ACTA1, CYP27B1, IL19, PTX3, PLA2G3, RHCG, RPRM, TNFRSF12A, CCT6B, LINC00968, CDC42EP2, IL1RAP, GOLGA8A, TCERG1, SLC35G2, SLC20A1, KDM5D, FAM20A, LYAR, FLRT3,
LOC100133130, HBEGF, SRA1, TNFRSF17, KPTN, IL12B, SLC25A25, PPP1R10, KDM7A, PAK6, PRSS3, PXN-AS1, PIGW, MRTO4, SCFD2, BEGAIN, CMPK2, KCNE4, SLC2A1, NOP14, MT1M, BNC1, POLR1C, CD14, LRP8,
PRKXP1, DSC2, FSTL3, CTSL, GOLGA8B, LOC100506629, SNHG17, GOLGA2P7, PRMT3, MIR155HG, WRN, ZFP69B, SLC7A11, THUMPD2, FOXB1, METTL2B, MIR570HG, ZNF295-AS1, PRSS53, MARS2, IL20, IGLL3P, SMN2, IL1RN, ALDH1A3,
FAT2, S100A2, IGLV1-36, SNHG12, POLE2, CCL27, PDK1, RGS1, SLC26A9, MSTO2P, EIF1AY, NPM3, ODC1, SMYD5, LY6D, NPIPB3, SLC39A4, LINC00852, PPRC1, HRH2, LOC100507060, CCNT1, TTC21B, CCL20, LINC02899,
PCSK1, COL4A4, IGKV1OR2-108, PRKCQ, CCL18, SNRPA1, LOC100507670, MMP3, AGAP7P, SQLE, IL1B, UAP1, THBD, ZMYND15, PANX1, PTGIS, NRARP, GPR37, PLAAT1, ENDOU, TAF13, FAM110C, DUS1L, LOC100289049, DDX21,
STEAP1, MMP12, IPO4, LOC100507110, HRAS, APELA, NLRP2, PRG2, IGHG2, MIR22HG, LOC100131993, SH3RF3, PRPF3, IGLV2-23, LOC100506935
